Organism: Homo sapiens
Source: Harmonizome dataset NIBR DRUG-seq U2OS MoA Box Gene Expression Profiles
Set type: drug perturbation
Association: gene-drug perturbation associations by differential expression of gene following drug perturbation
Measurement: gene expression by RNA-seq

Increased expression (22):
VPS28, RPS14, ATOX1, UBC, RPL38, RPS5, RPL31, RPL37A, NDUFA9, SNRPB, RPS29, PYY, EIF5AL1, C19orf33, ROMO1, RPL35A, RPS21, APEH, PHPT1, MYDGF, COX8A, PYCR1

Decreased expression (1):
- LRRC37B (leucine rich repeat containing 37B)

Gene set: AE-37-KS50_0.01uM
Dose=0.01uM, Cgp 52432 (Novartis, 132252)
Link: https://pubchem.ncbi.nlm.nih.gov/compound/132252
